Organism: Homo sapiens
Source: Enrichr library LINCS L1000 Chem Pert Consensus Sigs
Set type: genes differentially expressed after treatment with a drug or compound
Resource: https://maayanlab.cloud/sigcom-lincs/#/Download

Up-regulated or higher (241):
ELF1, RSL24D1, PAQR6, SPRY4, ABCA3, DNAJB6, KPNA2, ITGB2, RTN1, TENT5C, STMN2, C2CD5, MYRF, DTL, BCAT1, MOAP1, MGRN1, DENND1B, ADCY1, CA2, INAVA, PPFIA1, LAT2, FLT3, SLC3A1,
DEGS1, DDAH1, MXRA5, CLU, PRR7, APOD, RAB11A, LITAF, IFI27, KDM6A, BEX1, GNPTAB, ADD3, LYZ, CDR2, CSTA, CDH1, SH3YL1, OLFM1, PLP1, UBR7, DDIT4, SCGB2A2, GREM1, SCG2,
NDRG1, EFR3A, MCTP1, SPRED2, ADIRF, BCL2L1, TCEA2, EIF2S3, HOXC6, PSAT1, DCLK1, DDHD2, AXL, PRKACB, PON3, GLDC, PNMA2, TXNIP, ATP6AP1, CXCL14, ANXA4, TFAP2C, CX3CL1, FOXJ3, NTRK2,
AQP1, LY6E, EIF5A, NEFM, CNDP2, ACAT1, STS, TCAF1, RBM6, TRAPPC2, SPP1, COL9A3, MT1E, TIGAR, PIK3R1, VPS13C, DMTF1, CXADR, ARL6IP5, INSM1, PEBP1, SMC1A, GRIA2, FBP1, EIF4EBP1,
GSTM3, TOB1, GOLGA8H, LGALS3BP, FASTKD5, SELENBP1, TMEM45A, GPNMB, ESR1, PIK3C2B, SDC4, SLC30A1, PTPRN2, SLC39A8, CRYBG1, ALCAM, NMNAT2, SLC43A3, SIDT2, RCAN1, ISYNA1, ADGRE5, CD320, LAMP5, CTSD,
MFAP5, RBM34, ADGRG6, CRYAB, KRT8, SHMT2, AGRN, MYOF, CSK, MKRN1, BCR, TIMP1, CHGB, VDAC1, WDR47, SPINK2, TKT, RET, PFKL, A2M, SLC35F2, ARHGDIB, FLNB, RGS5, CTSE,
EMP3, ITIH5, CHST1, SEZ6L2, EPCAM, DGAT1, ASNS, RNF11, HEBP1, SYNJ1, FHL1, NLGN4X, SEMA4C, SPINT1, UGT2B28, TACSTD2, RNPEP, LDOC1, EDN1, PLAC8, PLEKHF2, SOCS2, SLC6A8, RNF187, MBP,
ATP1A1, IGSF3, CCDC92, CRABP1, SLC4A4, IKBKB, ADCY9, TM9SF3, LCP1, SFRP1, NPDC1, FLNA, SNX1, DPYSL2, HGD, TFF1, KRT7, OBSL1, GUCY1A1, MGLL, CST3, ATP6V0E2, GGT1, NRXN2, EEF1A2,
PNMA8A, MGP, ENPP2, MMP7, SCRIB, NLRP2, XYLT1, ABCB1, UGT2B15, SUB1, RAC2, BCAP31, ATP6V0D1, AREG, CLIC4, GUSB, SLC39A6, RAP1GAP2, DDX3X, REEP1, RCN1, APLP2, LRP2, SEPHS2, PRNP,
FUBP1, TSC22D3, RAB38, PDXDC1, YWHAB, CTTN, PHGDH, SPATA20, PCSK1N, LTBP3, RASSF2, COASY, TMED3, ALDH3B2, FGFR1, ACKR3

Down-regulated or lower (247):
ST6GAL1 PSMD4 OTULINL ZIC1 AQP3 IDI1 KCNJ2 CXCL13 TCF12 PLA2G2A NQO2 ALOX5 AQP9 PSRC1 TRMT5 TOX3 SNAPC5 BAG2 RAB13 POLD4 PIEZO2 HLA-DQA1 ID1 SMYD3 EFEMP1
MRPL57 AURKB PNOC S100A8 SNAI2 PGGHG DCN NMT1 UXT TFDP2 POLD2 SPA17 TMEM223 IL1RN P2RY13 IMPDH2 BPIFA1 ACOT13 CEMIP CNPY3 ODC1 MSRB2 PI3 PHYH LRRC17
TIMM8B FBN1 GLI3 LEF1 RPL14 VCAN EBP FTH1 SOD2 FKBP11 SCGB1A1 EPHB2 CYB5R1 NXN GAS1 MAF MRPS16 RNASEH2A CNN3 NDUFB1 POLE2 DCHS1 IDH2 TSPAN31 ANP32E
POLR2G IL2RB CXCL8 LCN2 C2 COL5A1 COPS7A C1QTNF3 FPR1 PPP2R3C MEA1 CXCL2 TSPAN8 G0S2 TAF10 IFRD2 C5AR1 ARFIP2 CXCL1 CH25H BCCIP TYMP NTS MSRB1 PEG3
FADS1 CXCL3 HACD1 PALMD PPP1R11 HTRA2 ORMDL2 FCGR3B DDX3Y BTG2 FXYD3 SERP1 COL6A3 ADA2 LYPD1 BPHL TUBA4A TGFBI LRRC23 ELOVL5 REXO2 NKX3-1 CHL1 MRPS28 ZDHHC6
NIPSNAP1 DOK5 NELFE BEX3 DRC9 CDKN3 RELB IGFBP5 ID3 MARCKS NDUFS4 PFKM KDM5D AK1 LYRM4 POP5 TSEN2 CEACAM6 HMGCS1 POP4 TCEAL9 CHST2 IRS2 RPA3 ACTG2
CHI3L2 TREM1 VNN2 S100A2 MYLK RNF167 RHOBTB3 COA3 TDO2 F13A1 MED20 GNAI1 STAM TRIM29 CHI3L1 EIF5 UCP2 HSPA2 AKR1C2 MECOM RIN2 TRIP6 LSS PFN2 ZEB1
FOXO1 GGH TBL1X S100A9 F3 NDUFB6 CHRNA1 COPS6 IRS1 KLK11 RGCC TMSB15A GPX2 WIPI1 CCNB1 GALE MSMB CREB1 MOSPD1 KIF20A RBM15B SLC25A11 CD8A KDELR3 FLOT1
UBE2E3 CCL4 CD14 S100P CEACAM1 MSMO1 SLC14A1 LMO4 PDE4DIP MEIS2 CHN2 CETN2 SCD MRPL12 METTL1 CASC3 NEU1 STATH SLC2A10 SMARCA1 COL5A2 NDUFAF3 ZNF451 CFB SLC25A46
MME GPX1 DHRS9 SMC4 EIF1AY HMGCL MRPL20 PEX10 NAMPT RUBCNL ITGAE RARRES2 RPS4Y1 GSTO1 FST HAS2 CDK4 ALDH3A2 SLC25A14 HSD17B8 CP ITM2A

Gene list: Defactinib
